Screen: Increased resistance to drug in SP1, docetaxel 6.0 mg/kg
Species: Mus musculus
Database: BioGRID ORCS
Description: Hit genes are those that are essential to survive docetaxel treatment
Cells: SP1 (Breast Cancer Cell Line)
Setup: Drug Exposure, docetaxel 6.0 mg/kg
Phenotype: response to chemicals
Library: GECKO v2 (mouse) (CRISPRn, knockout, Cas9)
Format: in vivo, negative selection
Genes scored: 17
Analysis: MaGeCK
Study: Rushworth LK (2020), PMID 33033111

Hits (17):
- Tceal1 (transcription elongation factor A (SII)-like 1): p-Value 0.0267
- Btbd35f20 (BTB domain containing 35, family member 20): p-Value 0.0324
- Gm10058 (predicted gene 10058): p-Value 0.0324
- Mir466o (microRNA 466o): p-Value 0.0324
- Vmn1r100 (vomeronasal 1 receptor 100): p-Value 0.0324
- Cul9 (cullin 9): p-Value 0.0364
- Defa25 (defensin, alpha, 25): p-Value 0.0525
- Gm14288 (predicted gene 14288): p-Value 0.0525
- Gm2026 (predicted gene 2026): p-Value 0.0526
- Mir669d (microRNA 669d): p-Value 0.0583
- Or6ae1 (olfactory receptor family 6 subfamily AE member 1): p-Value 0.0642
- Eef1akmt2 (EEF1A lysine methyltransferase 2): p-Value 0.0675
- 5031410I06Rik (RIKEN cDNA 5031410I06 gene): p-Value 0.123
- Ccl21a (C-C motif chemokine ligand 21 (serine)): p-Value 0.185
- Wdr72 (WD repeat domain 72): p-Value 0.185
- H2bc4 (H2B clustered histone 4): p-Value 0.185
- Btbd35f15 (BTB domain containing 35, family member 15): p-Value 0.233
